Organism: Homo sapiens
Source: Harmonizome dataset LINCS L1000 CMAP Signatures of Differentially Expressed Genes for Small Molecules
Set type: small molecule perturbation
Association: gene-small molecule associations by differential expression of gene following small molecule perturbation
Measurement: gene expression by L1000 assay

Increased expression (108):
UNC13B, CALD1, ATP1B1, IDO1, SNHG14, FLNA, LAMP3, FBXW2, H2BC5, BSG, IGFBP5, SERPINB7, TSC22D3, CEMIP2, MMP12, DEGS1, RAB11FIP1, TRIB2, TIPARP, AHNAK2, PMAIP1, NEB, NEBL, ETHE1, TKTL1,
COPA, LGMN, HLA-G, ENO2, NLRP2, TGM2, SIK1, KDR, TMEM158, IGFBP3, KCNK3, DSP, TUFT1, SLC6A8, CKB, ALDOC, SERPINI1, PRUNE2, TSPAN13, SLC25A4, INSIG1, ZDHHC11, ACTC1, CDKN1C, H2BC12L,
FN1, EZR, TMEM45A, VAMP3, MARCHF3, GSTA4, SCD, TRIM36, CLCN3, LRP4, SEPTIN10, GATA6, H3C10, HLA-C, HLA-F, SRD5A1, WNT5A, EDNRA, PTCH1, TSPAN7, SAT1, DMPK, AIDA, TTN, PAPSS1,
FZD5, H2BC12, RHOA, 1060P11.3, ANOS1, HSD17B6, RPS6KA2, ROGDI, COLEC12, PEG10, CXADR, ITGA6, TPMT, CALM1, MSN, SULF1, CLIC4, H2BC21, NFIL3, HLA-B, TPP1, CITED2, NCAM1, H2AC6, LIPG,
TIMP3, MAN2A1, RHOB, STXBP1, TXNIP, TSPAN12, ST6GALNAC5, H1-2

Decreased expression (68):
- ALCAM (activated leukocyte cell adhesion molecule)
- ALG5 (ALG5 dolichyl-phosphate beta-glucosyltransferase)
- ANXA11 (annexin A11)
- ASAH1 (N-acylsphingosine amidohydrolase 1)
- ATF1 (activating transcription factor 1)
- B3GNT1
- BCAS2 (BCAS2 pre-mRNA processing factor)
- CASP4 (caspase 4)
- CD58 (CD58 molecule)
- CHMP6 (charged multivesicular body protein 6)
- CXCL12 (C-X-C motif chemokine ligand 12)
- DKK1 (dickkopf Wnt signaling pathway inhibitor 1)
- DNAJC12 (DnaJ heat shock protein family (Hsp40) member C12)
- DPYD (dihydropyrimidine dehydrogenase)
- EIF4E2 (eukaryotic translation initiation factor 4E family member 2)
- EMG1 (EMG1 N1-specific pseudouridine methyltransferase)
- ESR1 (estrogen receptor 1)
- EXOSC8 (exosome component 8)
- FHL2 (four and a half LIM domains 2)
- GABPB1 (GA binding protein transcription factor subunit beta 1)
- GABRP (gamma-aminobutyric acid type A receptor subunit pi)
- GTPBP8 (GTP binding protein 8)
- GUCY1A1 (guanylate cyclase 1 soluble subunit alpha 1)
- H4C3 (H4 clustered histone 3)
- ICAM2 (intercellular adhesion molecule 2)
- ID1 (inhibitor of DNA binding 1)
- IGF1R (insulin like growth factor 1 receptor)
- IRS1 (insulin receptor substrate 1)
- JADE2 (jade family PHD finger 2)
- KEAP1 (kelch like ECH associated protein 1)
- KIF14 (kinesin family member 14)
- KRT15 (keratin 15)
- KYNU (kynureninase)
- LSM6 (LSM6 homolog, U6 small nuclear RNA and mRNA degradation associated)
- LY75 (lymphocyte antigen 75)
- MED28 (mediator complex subunit 28)
- N4BP2L2 (NEDD4 binding protein 2 like 2)
- NRIP1 (nuclear receptor interacting protein 1)
- NSMAF (neutral sphingomyelinase activation associated factor)
- NUP62 (nucleoporin 62)
- NUP85 (nucleoporin 85)
- PARP2 (poly(ADP-ribose) polymerase 2)
- PDGFRL (platelet derived growth factor receptor like)
- PDS5B (PDS5 cohesin associated factor B)
- PIK3R1 (phosphoinositide-3-kinase regulatory subunit 1)
- PLK1 (polo like kinase 1)
- POLE2 (DNA polymerase epsilon 2, accessory subunit)
- PPP2R3C (protein phosphatase 2 regulatory subunit B''gamma)
- PRR7 (proline rich 7, synaptic)
- RFC3 (replication factor C subunit 3)
- RHOQ (ras homolog family member Q)
- SLC11A2 (solute carrier family 11 member 2)
- SLC19A1 (solute carrier family 19 member 1)
- SMNDC1 (survival motor neuron domain containing 1)
- SMURF2 (SMAD specific E3 ubiquitin protein ligase 2)
- SORL1 (sortilin related receptor 1)
- SPDEF (SAM pointed domain containing ETS transcription factor)
- SRSF1 (serine and arginine rich splicing factor 1)
- STAMBP (STAM binding protein)
- SUV39H1 (SUV39H1 histone lysine methyltransferase)
- TBX2 (T-box transcription factor 2)
- TGIF2 (TGFB induced factor homeobox 2)
- TIMM9 (translocase of inner mitochondrial membrane 9)
- TMT1A (thiol methyltransferase 1A)
- TNFSF13 (TNF superfamily member 13)
- UBE2E3 (ubiquitin conjugating enzyme E2 E3)
- WDR43 (WD repeat domain 43)
- XBP1 (X-box binding protein 1)

Set: BRD-U29336476_-666_MCF7_6.0_h_10.0_um
